Gene list: OXTR knockdown 96h HEPG2
Species: Homo sapiens
Database: Enrichr library L1000 Kinase and GPCR Perturbations
Set type: genes differentially expressed after knockdown, knockout, mutation or overexpression of the named gene
Resource: https://clue.io/

Up-regulated or higher (300):
WRNIP1, NFYA, IKZF1, LAX1, BTN2A1, VPS39, ZNF337, ZNF770, RNF185, SGSM2, MED31, DENND2D, ATP12A, PDPR, NEUROD4, MYEF2, COX10, ZNF587, PPT2, COPS7B, TAF1C, MZF1, PPIEL, ZNF79, SRSF10,
CDK11A, BTN2A3P, SNHG20, MID1, PIN4, URB1, H3C8, TTC9, MAU2, MAML1, TBX4, MAP3K19, LENEP, NPFF, VPS41, VRK3, KIR3DX1, VN1R1, H4C13, ITSN2, ZNF576, TAS2R14, RABEP2, DMWD, PLAAT2,
PTPN6, ELK4, CCDC57, ATP7A, CALCR, R3HDM1, TUBA8, HYDIN, ZIM2, ADAM20, POU6F1, ADAMTSL3, HECW1, TGS1, HTR1E, ZSCAN26, ZNF224, CDK13, S1PR1, RPL7A, SMNDC1, ETFB, YTHDC2, TAPBP, NSMAF,
NEK1, ZDHHC17, PPIA, TSPY1, SYF2, PPM1A, ARHGEF15, DRICH1, ZNF235, RNGTT, LCOR, MTOR, APBA1, PIN1P1, PHF20L1, RBM34, PSG9, CDC14A, MTMR8, SMG6, SPACA1, ZFP2, C2CD3, PART1, ZNF221,
ALG13, EDA2R, ZNF324, RREB1, B3GNT4, CADM4, BTN2A2, MBD4, ADAMTS8, TSC22D2, OCRL, DVL3, CDKL3, UPK2, GPRASP3, RB1CC1, OR2H1, CA5B, CHRNA6, LRRC14, ZNF614, SLC39A9, LOC145678, MTERF4, CST8,
ANKRD26, ZNF45, CSF1, PCNX1, KCNE2, CNOT4, LOC100507164, ZNF701, UBR2, VPS13B, ST20, ETV3, RNF5, RPS6KA6, DIAPH2-AS1, CILK1, LOC100129648, FRMPD4, ATG16L1, RAB3A, LRCH3, CNNM2, LOC157562, DCX, TMEM183A,
LOC730227, ZNF254, TCF25, BTBD18, TEX41, SIN3B, KCNC3, PEX2, ACKR2, MID2, REPS1, CDK2, ACKR5, EPB41L5, PSMD10, TBX6, BBS9, ASB1, ZNF75D, DYRK1A, ZNF696, GPRASP1, MAP2K4, TNFSF18, KLHL28,
ATG5, ZKSCAN8, PSMB10, CCNK, DNAJA2, SRSF11, RRH, TBKBP1, LOC257152, SCN10A, DCAF4, MCM3AP, ZNF136, TIMM22, H2BC15, NGDN, MBD1, MECP2, TAAR3P, MYNN, LOC729799, PCDHGA8, PHAF1, MADCAM1, LBX1,
DCAF13, COQ3, RPS28, SYT2, ZBTB44, NDUFA2, CCNL2, ATF7, KIF5A, HSPA12A, RO60, SMIM8, IRS4, ZSCAN12, ATG4B, NR2C1, STRADA, RNF122, PHIP, TTC21B, MIER2, RERE, SRRT, PAXBP1, LMTK2,
SCNN1G, PCDHA2, FGF21, ZNF222, ATRX, TEK, KANSL3, AMELY, PCDHB1, EPHB2, AAK1, DNAJC24, FBXL12, TNNI3K, LOC100294145, CUL3, TRIM62, FLJ11710, ELP6, EYA3, DMTF1, LAMA1, CFLAR, CEP295, CYTH2,
PRY, DAB1, NAV3, FOXH1, OR52A1, GSN-AS1, IRGQ, H3C1, RGS6, STX6, PCSK6, PGAP1, SEMA3D, SUPT7L, LINC03124, GPER1, CREM, ARMC9, TBX2, TMEM156, HCN4, MTHFSD, MC2R, MLN, RNF2,
KPNA1, GRIK1, PACC1, AHCYL2, ADPGK, CD6, SRGAP3, ERC2-IT1, PIK3C3, FCF1, CROCC, GPR4, NPY2R, ZNF180, MGC2752, HES2, ZNF223, BICRA, OR7C1, ZNF512B, EIF3M, LOC441204, TECTA, AVPR1B, GPR75

Down-regulated or lower (300):
ABHD6, ACAA2, ACHE, ACOT11, ACOXL, ACR, ACVR1B, ADRA1D, ALLC, AMH, ANKRD2, ANKRD36BP2, APC2, APEH, APOL2, APTX, ARL2BP, ASIC3, ATXN7L1, AVPR1A, B3GALT5, BAIAP2L2, BMP3, BORCS6, BRSK2,
BTG4, C13ORF41, CABIN1, CAMK2N1, CBARP, CBL, CCDC134, CCDC40, CCDC51, CCDC70, CCDC82, CCDC85B, CCIN, CCL27, CD33, CDKAL1, CDKL5, CDY1, CEP250, CHML, CHRNB3, CLCN1, CMA1, CMKLR1, COL1A1,
COLQ, CPT2, CR1, CRCP, CTDNEP1, CTDSP1, CTNNBL1, CUL4A, DALRD3, DDX28, DENND6B, DHX57, DRD4, DSG1, DTX2, DUS2, DUSP13B, ECE2, ENTPD2, EXOC6B, EXOSC7, EXTL1, F12, FAHD2A, FAM86C1P,
FBP2, FBXO24, FBXO4, FCGR1BP, FHL3, FKBP14, FN1, FNDC8, FOLR3, FOXP3, FOXRED2, GAS2L1, GBX1, GFER, GFRA2, GLP2R, GLRA1, GPR107, GPR137, GPR25, GPR45, GRIK3, GRIK5, GTF3C1, HLA-DRB1,
HMGCL, HOXC11, HS3ST3B1, IFNA2, IGH, IGHV5-78, IL17RC, INSL6, INVS, IQSEC2, ITIH4, ITSN1, JAK3, JPH2, KCNH1, KCNK7, KDM3A, KDM4D, KIF1C, KIF24, KIFC3, KIRREL1, KNL1, KREMEN2, KRT19P2,
KRT31, KRT33A, KRT35, KRT36, KRTAP1-3, KSR1, LCAT, LGSN, LILRA1, LILRA5, LILRB2, LINC00837, LINC01711, LOC100130354, LOC100287483, LOC1720, LOC220077, LOC57399, LOC729164, LOC79999, LRRC42, MAP4, MAP4K2, MAPRE3, MCAT,
MDFI, MEPE, MFAP3, MKRN7P, MKS1, MLLT1, MLNR, MPL, MROH9, MRPL24, MYO7A, NAA80, NABP1, NACA2, NAGLU, NCBP1, NCLN, NDUFAF5, NEDD4, NEURL1, NF2, NFIX, NLRX1, NOL10, NOL12,
NPHP1, NPHP4, NPRL3, NRDE2, OMP, OPRD1, OPRL1, OR10H2, OR1F2P, OR7A17, OR7E19P, OXCT2, P3H3, PADI4, PAX7, PCBD1, PCDH11X, PCDHA10, PDHA2, PES1, PFN1, PGAM2, PHKG1, PITX3, PLA2G2E,
PLEKHO2, PLSCR3, PMVK, POLDIP3, POLG, POLR1F, PPP1R3A, PRDM8, PRKAG2, PRKCG, PSPN, PTGDR, PTGFR, PTH, PTMS, PTPRF, PYGO1, RAVER2, RCN3, RENBP, REXO4, RFXAP, RGS11, RHBDD3, RHBDL1,
RNF31, RNF6, RORB, ROS1, RPGRIP1L, RPL21, RPL29, RPL3L, RPL6, RPS6KB2, RRP7A, RRP9, SARDH, SEMA4F, SERPINB10, SH3BP2, SHBG, SHH, SIGLEC7, SIGLEC8, SIGMAR1, SIL1, SLC12A4, SLC2A4, SLC6A20,
SLC6A5, SMYD5, SNRPD3, SNTB2, SNTG2, SOX12, SP3P, SPO11, SRCAP, SSTR1, SSTR5, STIM1, STX11, SUCLG1, TADA3, TBL2, TCP11L1, TEX261, TFIP11, THRA, TK2, TLE6, TLX2, TMEM186, TNK1,
TNPO2, TNRC6B, TRAF2, TRDN, TRIM17, TRMO, TSKS, TSR2, TSR3, TUBGCP3, TWF2, TXNRD3, UCP3, USP5, VHL, WNT1, XYLB, YME1L1, ZBTB7B, ZMAT5, ZNF205-AS1, ZNF41, ZNF467, ZNF471, ZNRF4
